# Edoxaban (tosylate monohydrate)_H4

Organism: Homo sapiens
Source: Harmonizome dataset Tahoe Therapeutics Tahoe 100M Perturbation Atlas
Set type: drug perturbation
Association: gene-drug perturbation associations by differential expression of gene following drug perturbation
Measurement: gene expression by RNA-seq

Edoxaban (tosylate monohydrate) perturbation in H4 cell line (Tahoe Therapeutics)

Increased expression (100):
COL6A3, AKAP12, MYH9, HSP90AB1, SMAD3, DGKD, FAM13A, MAP4K4, FNDC3B, MSN, GLIS3, ERRFI1, HNRNPA2B1, YEATS2, ZNF841, NFE2L1, PPFIBP1, MACF1, NAV2, EGFR, ATP13A3, RPL3, PRELID2, RERE, HIPK2,
TPM3, SLC6A6, MYOF, TNIP1, FLNA, METTL15, ZNF395, PLEC, COL5A1, TTC3, STC1, SRRM2, FAM219A, PCBP3, HSPA8, ZNF160, GOLGB1, PPP1R15A, STK17B, GYS1, HNRNPA1, HUWE1, KLF7, CLTC, ANKRD36,
SET, EEF2, GIGYF2, BACE2, PRKCSH, SAMD4A, AVL9, OR51B5, GFPT2, ZNF292, ANO6, PMM2, ZNF638, SEC23A, WDR26, SHB, CKAP5, RNF220, HIF1A, ZNF146, BNIP3L, CDK19, DOCK5, GBE1, AGPAT5,
AKAP13, PLOD2, UACA, MYO1B, DYNC1H1, EHBP1L1, EYA1, PTPN1, IQGAP3, RHBDF2, EEF1A1, HIVEP2, FNIP1, SUPT5H, PPFIA4, NBEAL1, NIBAN2, SBF2, FLNB, COPA, INSIG2, MDM2, IGF2BP3, ACIN1, MTR

Decreased expression (100):
- GAPDH (glyceraldehyde-3-phosphate dehydrogenase)
- IGFBP3 (insulin like growth factor binding protein 3)
- HSPA5 (heat shock protein family A (Hsp70) member 5)
- FTL (ferritin light chain)
- TMSB10 (thymosin beta 10)
- VIM (vimentin)
- NALF1 (NALCN channel auxiliary factor 1)
- HSP90B1 (heat shock protein 90 beta family member 1)
- ZC3HAV1 (zinc finger CCCH-type containing, antiviral 1)
- HLA-B (major histocompatibility complex, class I, B)
- IGFBP5 (insulin like growth factor binding protein 5)
- SEMA3A (semaphorin 3A)
- B2M (beta-2-microglobulin)
- TPT1 (tumor protein, translationally-controlled 1)
- PTMA (prothymosin alpha)
- FN1 (fibronectin 1)
- RPL35A (ribosomal protein L35a)
- RPS6 (ribosomal protein S6)
- EXT1 (exostosin glycosyltransferase 1)
- TGFBI (transforming growth factor beta induced)
- SEMA5A (semaphorin 5A)
- RPS8 (ribosomal protein S8)
- RPLP1 (ribosomal protein lateral stalk subunit P1)
- GRB10 (growth factor receptor bound protein 10)
- RAB7A (RAB7A, member RAS oncogene family)
- CADM1 (cell adhesion molecule 1)
- CD44 (CD44 molecule (IN blood group))
- ASPH (aspartate beta-hydroxylase)
- TPM4 (tropomyosin 4)
- POTEF (POTE ankyrin domain family member F)
- CXCL8 (C-X-C motif chemokine ligand 8)
- CLMP (CXADR like cell adhesion molecule)
- PMAIP1 (phorbol-12-myristate-13-acetate-induced protein 1)
- RPL28 (ribosomal protein L28)
- EGR1 (early growth response 1)
- GNAS (GNAS complex locus)
- HLA-A (major histocompatibility complex, class I, A)
- TIMP1 (TIMP metallopeptidase inhibitor 1)
- MT2A (metallothionein 2A)
- MAP1B (microtubule associated protein 1B)
- RPLP0 (ribosomal protein lateral stalk subunit P0)
- LDHA (lactate dehydrogenase A)
- NLGN1 (neuroligin 1)
- TIMP3 (TIMP metallopeptidase inhibitor 3)
- S100A10 (S100 calcium binding protein A10)
- S100A6 (S100 calcium binding protein A6)
- PDIA3 (protein disulfide isomerase family A member 3)
- RPS24 (ribosomal protein S24)
- ACTG1 (actin gamma 1)
- CHCHD2 (coiled-coil-helix-coiled-coil-helix domain containing 2)
- IGF2 (insulin like growth factor 2)
- RPL34 (ribosomal protein L34)
- PTGS2 (prostaglandin-endoperoxide synthase 2)
- GNB1 (G protein subunit beta 1)
- GARS1 (glycyl-tRNA synthetase 1)
- ZSWIM6 (zinc finger SWIM-type containing 6)
- NAV3 (neuron navigator 3)
- PDE4D (phosphodiesterase 4D)
- NUCKS1 (nuclear casein kinase and cyclin dependent kinase substrate 1)
- RPS25 (ribosomal protein S25)
- LMAN1 (lectin, mannose binding 1)
- RPL31 (ribosomal protein L31)
- CANX (calnexin)
- IQCJ-SCHIP1 (IQCJ-SCHIP1 readthrough)
- ERO1A (endoplasmic reticulum oxidoreductase 1 alpha)
- IER3 (immediate early response 3)
- PRSS23 (serine protease 23)
- CCND1 (cyclin D1)
- CALD1 (caldesmon 1)
- ENO1 (enolase 1)
- S100A9 (S100 calcium binding protein A9)
- SLC7A11 (solute carrier family 7 member 11)
- CD55 (CD55 molecule (Cromer blood group))
- RPL9 (ribosomal protein L9)
- RPS13 (ribosomal protein S13)
- LGALS1 (galectin 1)
- CKAP4 (cytoskeleton associated protein 4)
- P4HB (prolyl 4-hydroxylase subunit beta)
- EDIL3 (EGF like and discoidin domains 3)
- IFIT2 (interferon induced protein with tetratricopeptide repeats 2)
- HMGA1 (high mobility group AT-hook 1)
- HYCC1 (hyccin PI4KA lipid kinase complex subunit 1)
- SOX5 (SRY-box transcription factor 5)
- WARS1 (tryptophanyl-tRNA synthetase 1)
- RPLP2 (ribosomal protein lateral stalk subunit P2)
- NFE2L2 (NFE2 like bZIP transcription factor 2)
- PDIA4 (protein disulfide isomerase family A member 4)
- CYP1B1 (cytochrome P450 family 1 subfamily B member 1)
- ANXA2 (annexin A2)
- RPS23 (ribosomal protein S23)
- TENM3 (teneurin transmembrane protein 3)
- UBC (ubiquitin C)
- BMPR2 (bone morphogenetic protein receptor type 2)
- ZNF804A (zinc finger protein 804A)
- ITGA2 (integrin subunit alpha 2)
- RPL12 (ribosomal protein L12)
- RPS16 (ribosomal protein S16)
- RABGEF1 (RAB guanine nucleotide exchange factor 1)
- HLA-C (major histocompatibility complex, class I, C)
- HIP1 (huntingtin interacting protein 1)
